Organism: Homo sapiens
Source: Enrichr library LINCS L1000 Chem Pert
Set type: genes differentially expressed after treatment with a drug or compound
Resource: https://clue.io/

Up-regulated or higher (78):
AAK1, ABCC6, ABCC8, ABR, ADAMTS8, ADD3, ADH5, ANO3, APEX1, ASGR1, ASRGL1, ATN1, ATP1B2, BAX, BIRC5, BTBD2, C2CD2L, CASP10, CD55, CDC14A, CDHR1, CMAS, CNPY3, CRBN, CYLD,
CYP2W1, DDIT4, DKFZP434A062, DNTTIP2, DRD2, DYNC2LI1, EIF4B, ELP3, ELSPBP1, ERLIN1, FUBP1, GABRG2, GLRA3, GRID2, GRIN1, GYS1, HDC, HEY1, HNRNPA3, IDUA, IGFBP1, JUN, KLHL27, L1CAM, LOC145678,
MAIP1, MAP2K2, MARS1, MNAT1, NOS3, NPAS1, OR7C1, PKP3, PLA2G2E, PPIA, PPP1CA, PRKG1, RRP8, RTN3, SLC25A13, SMYD3, SNCA, STX1A, TJAP1, TRIM13, TUBB6, UBQLN2, UTP25, WNT7A, WSB2,
XK, XPNPEP2, ZNF10

Down-regulated or lower (48):
ATXN2L ADRB2 MLLT11 CYP3A43 GATA3 FN1 ADAM20 SPEN RIMS2 SLC30A10 COA3 KCNJ5 AKIRIN2-AS1 ASB8 CCDC85B ICAM3 IL1R1 AKR1C1 USP22 DAG1 NRSN2 CHI3L1 TSPAN4 CALU ADAMTS7
DSN1 IGF2R DPY19L2P2 SLC29A1 SSTR3 ABCF1 LDB3 CHAT ADRB3 DOK2 SCAND1 DAXX CTTN NQO2 ATP5MJ PSMG1 SMNDC1 GM2A CHIC2 SMAD3 MTERF3 C11orf71 ZNF451

Set: CPC006 SKM1 6H-dg-041-40.0
